Interplay Adar Editome Immunotherapy GSE162095 1
Homo sapiens, Enrichr library RNAseq Automatic GEO Signatures Human

Study: GSE162095
Set type: genes differentially expressed between conditions of a GEO RNA-seq study

Up-regulated or higher (250):
BTBD3 RBMX2 TIRAP VPS41 GTF2IRD2 TIGD6 NPAS3 ESF1 ZBED8L ATRX BMF TYW1 THOC2 BCO2 GZF1 ATP7A FLRT3 TMEM164 TBXAS1 OCRL SH3TC2 C1GALT1C1L RPL36A HOXC8 SNX19
MYRF RPAP3 PTPRA KIF21B AC012512.1 SLC16A1 DNM3 MID1 ATMIN TRMT2B PCDH12 TAF9B DUSP15 MAML2 NUP160 ATRN IL11RA TMT1B ADNP HOXB13 YTHDF3 IFT56 IL13RA1 ZNF398 SHLD1
C1GALT1C1 UPRT ATP2B1 FUNDC1 NKAP GPCPD1 RNASEL SLC25A53 LRRTM4 IL1RAPL1 DLX2 DGAT2 KCNIP4 NDFIP2 HDAC8 ERO1B LMTK2 CBFB GRIK2 CSNK2A1 ACER3 TAF1 SEPTIN4 PLCB1 PLPP1
SLC30A5 PCSK6 TMEM139 MBLAC1 AARD OTOGL SLC7A6 NKRF MAGT1 CSRNP2 PIGT ST8SIA4 TOB1 KIF3B TMEM263 SAMTOR CDON ASPA LAMP2 SC5D FKBP14 GIMAP2 ZC3H12C IL2RB HOMER1
ZCCHC3 PBDC1 AKAP6 UBN2 KDM5C ZNF800 ARFGEF1 MON2 TCEAL9 PABIR2 KIRREL1 NCOA3 SEMA3E GPBP1 GTF2IRD2B POM121C SKAP2 BCOR NR0B1 TTI1 AMMECR1 SEM1 GSPT2 LRAT RAB7B
SEC24A PRCP ZNF184 CREG1 YIPF6 TMEM248 SRGAP2D ANO6 COL24A1 RAB9B ITCH KLHL15 RSBN1L RPS6KA3 TMEM168 RP11-111K18.1 RARG SYS1 ZBTB33 MAGEH1 UBE4A RP11-529K1.3 SPIN2B ANKIB1 GTF2H2C_2
GASK1B ENPP2 PRRG1 ARSD SOX4 PHF8 CAPN14 AHR CLCN4 SORBS2 NOMO2 C1orf56 CCDC160 RP1-152L7.5 POLR1F PLPP6 KLHDC10 SLC5A3 EPHX2 MAGEL2 SLC37A3 ALG13 CUL5 COPZ2 MGAT4A
NAMPTP1 DNAJC12 THAP5 BAZ1B XIAP RDX TBCEL STEEP1 PPP1R9A SMO PPTC7 CCDC126 NID1 KLF14 NANP LEMD3 SCPEP1 RGS16 H4C15 LRP6 JPH1 STMP1 B3GAT2 MED14 GLUD2
DDX3X ELOVL5 SLC2A10 CSF2RA MYLK4 KDM7A SIPA1L2 UBQLN2 GPR158 GAS2 TMX4 GNG2 RBM20 OSTCP1 RLIM PGRMC1 BACE1 FAM3C2P APMAP MAPK6 TMSB15B GTF2I RYBP DYNC1I1 C2
ATP6AP2 SERPINE2 SVIL2P PJA1 CDK13 ZNF16 TSPAN11 STAG2 MAP3K2 AGMO MORF4L2 YWHAG DNAJC3 PCDH7 FAM3C PRDX4 KCNE4 ORAI2 DNAJC14 PITPNC1 HCAR1 PET117 KMT2C BPNT2 GALNT7

Down-regulated or lower (250):
AC004381.6 ACOT7 ACTMAP ACTR1A ADAMTSL5 ADORA2B AGAP6 AGTRAP AKIP1 ALG1L6P ALKBH6 ANKRD1 ANXA11 AP000350.10 APBB1 APEH ARHGEF34P ARPC2 ASCC1 ASMTL ATG3 ATP8B3 ATXN3 BRF1 BTBD6
BUB3 C10orf95 C8orf58 CAMK2N2 CAP1 CAPG CAPNS1 CARS2 CCDC7 CCDC85C CDH4 CDIPTOSP CELSR3 CENPS CHTF18 CIART CNPPD1 CNTROB COA8 COQ8B CPTP CRIP2 CRYZL1 CTB-50L17.10 CTDP1
CUEDC2 CXXC1 DALRD3 DCAF15 DCLRE1C DECR2 DFFA DHRS1 DIP2C-AS1 DMKN DVL1 DYNC1I2 ECHS1 EEFSEC ENO3 EPHA4 ETHE1 EXOSC1 EZR FAM149B1 FAM24B FBXW4 FLII FPGS FRA10AC1
FUOM GADD45A GAS2L1 GATD3 GBX2 GNAI2 GNRH1 GPX1 GSTO1 GSTO2 GTF3C5 HAUS4 HCFC1R1 HCN2 HDAC11 HECTD3 HK1 HPS1 HRAS HSD3B7 HSPB6 IMPDH2 INO80E KCNIP2 KIFBP
KLF16 KLHL17 LDB2 LGALS1 LHPP LLGL1 LRRC20 LRRC42 LRSAM1 LSM4 LSR LTBP4 MAD2L2 MAGI1 MAP3K6 MAPK3 MAPK7 MBP MED25 MEGF6 MELTF MFAP2 MIEF2 MIIP MILR1
MLH1 MOCOS MRPL52 MRPS16 MTCL1 MUTYH MYL12A MZT2B NAA38 NAGS NAV2 NCKIPSD NEDD4L NT5DC2 NUDC NUDT14 OGG1 OR2A9P OSR2 OXCT2 PACS2 PAOX PBX4 PCBD1 PDCD6IP
PDHB PER3 PGAM1 PIDD1 PIK3CD PINLYP PKN1 PKP4 PLCD1 PLEKHG4 PLEKHM1 PLP2 PMS1 PMS2P6 PNKP PODNL1 POLL PPARD PPP1R12C PPP1R13L PPP2R2D PPP2R3B PPP6R1 PRKD1 PRR14
PSD PSMD9 PSTK PTPN23 PTRH1 RABL6 RAD23A RALBP1 RASSF1 RGS7 RHOA RIOK3 RMND1 RNF208 RP11-196G11.1 RP11-33B1.1 RP11-434D12.1 RP11-552F3.12 RP11-564D11.3 RP11-848P1.9 RP3-403A15.5 RP4-635E18.9 RP5-864K19.6 RPL23AP49 SANBR
SFI1 SH3BP5L SH3GLB2 SLC15A4 SLC25A28 SLC2A14 SLC66A2 SLC9A8 SLX1B SPECC1 SPESP1 STAC STXBP2 SUGP1 SYT15 SYTL3 TADA3 TBC1D2 TBCB TBP TEX264 TFB1M THOC7 TMEM200B TMEM237
TNIK TNNT1 TPGS2 TSEN34 TTC21A TUBB6 TUBGCP2 TYK2 UPK1A UROD USP35 VDAC2 VIM VTN WASF2 WDR54 WWC1 XAB2 XRCC1 ZFAND2B ZFYVE19 ZNF296 ZNF511 ZNF826P ZNG1F
